Set: NFATC2
Species: Homo sapiens
Database: Harmonizome dataset LINCS L1000 CMAP CRISPR Knockout Consensus Signatures
Description: nuclear factor of activated T-cells, cytoplasmic, calcineurin-dependent 2. This gene is a member of the nuclear factor of activated T cells (NFAT) family. The product of this gene is a DNA-binding protein with a REL-homology region (RHR) and an NFAT-homology region (NHR). This protein is present in the cytosol and only translocates to the nucleus upon T cell receptor (TCR) stimulation, where it becomes a member of the nuclear factors of activated T cells transcription complex. This complex plays a central role in inducing gene transcription during the immune response. Alternate transcriptional splice variants encoding different isoforms have been characterized. [provided by RefSeq, Apr 2012] (NCBI Entrez Gene Database, 4773)
Link: https://ncbi.nlm.nih.gov/gene/4773
Set type: gene perturbation
Association: gene-gene associations by differential expression of gene A following perturbation of gene B
Measurement: gene expression by L1000 assay

Increased expression (250):
RPS4Y1, EIF1AY, IFITM1, KDM5D, LTF, ARID4A, CFI, HBB, LCN2, RARRES1, CXCL8, CDH3, S100A9, LXN, CSTA, SLPI, LGALS13, SCNN1A, IFITM2, FABP7, PITX3, IFITM3, PRDX2, POLE2, TCN1,
MGP, WFDC2, TNFSF10, LPAR6, GCA, MAL, MSMO1, BEX1, TMT1A, KRT13, PLAT, AK4, NR2F2, MNDA, LY86, LRRC17, GPM6B, CETN2, C7, ALDH1A3, SELL, CD48, ID4, DCK, DDX11,
CCL20, SNCA, PADI2, FXYD6, SPARC, CXCL1, LST1, ANXA6, DIRAS3, ANXA1, RARRES2, CPVL, DHRS9, PEG3, TSPAN6, FXYD3, LSM2, CDCA4, CLEC11A, RPL26L1, FCGR2A, MDK, TIMM9, FCN1, PI3,
HS3ST1, SELENOP, DOK5, PRKCB, C1orf54, CCNA1, SRGN, TXNDC9, NSG1, CDH1, DDX3Y, PRKAR2B, S100A8, IDI1, MAGT1, CCNA2, IFI44L, GPR65, ST6GAL1, ADORA2B, RGS4, RGS10, ARL3, ASH2L, LAPTM5,
RNF144A, C3, CTSH, SNX10, SERPINF1, DHRS3, ASNSD1, DLK1, GYPC, NDN, IFT52, IFI16, TRIB2, S100B, RCBTB2, IGFBP5, PXMP2, ANXA3, TSPAN31, SCD, CDC42, ATP1A2, IFIT1, TMEM38B, ZBED8,
OLFM4, GSTO1, CHEK2, PLN, CHRDL1, CCNG1, TCEAL2, GPX1, SRPX2, SERPINA3, TMEM14B, SKP1, ARHGEF6, AQP9, JPT1, FRZB, TYROBP, ALOX5, APOBEC3G, PPBP, NME4, KCTD12, PNMA2, LIPT1, DLGAP5,
DCXR, LTBP1, DEFB1, ERLIN2, TMEM255A, MRPS33, GINS2, AIF1, IL33, NPTX2, CD300A, FAM107A, CASP1, NIPSNAP2, TFPI, ITGAM, KRCC1, LILRA2, FCGR3B, OLFML3, WWTR1, STOM, BAMBI, NUCKS1, PTN,
TSNAX, MRS2, THYN1, ALDH1A2, PMP2, RPA3, DNAJB9, PTPRZ1, COX7B, CXCL12, PCLAF, HSDL2, MS4A6A, NREP, BPIFA1, CLIC5, CCL4, MAD2L1, LTA4H, S100A12, NUDT21, KRT19, ACAT2, MSLN, CD53,
STEAP1, CDH6, EAPP, TCF21, PSME1, TRMT5, SORL1, CGRRF1, TNFSF13B, PEX2, RHOT1, RLN1, KLRB1, B3GNT1, GGH, TACSTD2, SORD, S100P, RPL36, ASCL1, SPON1, PLP1, GMFG, GEMIN2, SDHD,
LDB2, NSL1, RNASE6, ALOX5AP, FPR1, ITM2C, MYO1C, LCP2, ICAM2, PITX1, MUC4, INSIG1, CYP1B1, IFI44, CFB, EVI2A, TADA2A, SKIC8, VRK1, SLC15A2, PPP2R3C, LYPD1, LSM1, CYBB, TSPAN7

Decreased expression (248):
MAP7, XIC, SLC38A1, MAGEA3, SPRED2, AMIGO2, NEAT1, SCGB2A2, SSBP2, DNAJA3, PERP, SCGB1D2, PLAAT3, MTCL1, GOLGA8A, DOCK9, SLC39A14, PMP22, RGS13, AMDHD2, DDX3X, CTSA, SGK1, TUFT1, CXCL9,
HSD17B2, KRT7, EPB41L4B, TENT4A, RRS1, GPNMB, DYNLL1, DDAH1, RBPMS, DDX21, RFTN1, SQSTM1, NAV2, PLXNB2, PLEKHM1, CD40, PXDC1, SLCO4A1, SIK1, IRS1, PLXND1, ARNT2, PDE10A, ITSN2, H2BC12,
DNAJC12, MYO6, MGLL, PILRB, TBX3, TRIB3, ACADVL, LUM, DUSP5, COMP, MVP, CLU, HMOX1, CCN3, SLC20A1, GNA11, SPOCK1, COL15A1, QPCT, TES, DNAJB2, SWAP70, SDC4, IGF2R, IGSF3,
SNRNP70, GOLIM4, GNG11, PKD1P1, PLXNA1, COL7A1, FAM13A, ACTN4, TOX3, RABEP2, KRT16, TRIB1, RGS16, CLCN7, DST, PIEZO1, NBPF10, UBA1, AP3D1, CDK5RAP3, STK25, GGA1, NAXD, PNN, MARCHF6,
AKAP8L, EZR, AGAP1, HGS, MICAL2, INPPL1, CHAC1, MIR22HG, MMP3, ECM1, TNFRSF21, GREM1, CCNL2, H2BC5, FAM50A, CDC34, EIF3B, MET, MMP2, CDIPT, KLF4, ZEB1, RUBCN, BRD4, DKK1,
CCDC86, ULK1, MID1, ZNF638, INPP5A, MAGEA12, MITF, BTBD3, SBF1, IER5, PLOD3, PSD3, TPSAB1, KANK1, CYB5R2, RND3, TGFBI, CLUH, HSPA1A, PHACTR2, RPL10, FHIP2B, DVL1, MBD1, PRSS3,
OFD1, SETD5, NOP2, CDR2L, MAN2A1, PEG10, NNMT, DMPK, FARP1, EXT1, LONP1, HIP1R, NPIPA1, PON3, TPCN1, SOX9, DCLK1, LYPD3, MAEA, TESK1, CHD4, ITGAV, HMGCS2, TCIM, DAB2,
MEST, BASP1, ENAH, RELB, MYC, MTUS1, CACNA1D, GULP1, NOTCH2NLA, CARD10, TXLNA, EIF6, FTH1, SLC12A2, MGRN1, ZNF83, SLC7A5, ZNF395, INHBB, INA, GLS, PWP2, NPC1, DGKZ, ENPP1,
SPINK2, ATG4B, COL4A2, ARHGEF7, SH3GLB2, FHL2, ITGA3, TNK2, GOLGB1, PLEKHM2, CPB1, PAX5, OSBPL10, FADS3, ENTPD4, ATP13A1, RANGAP1, AP5Z1, ABCA2, BTF3P11, ENPP2, SULT1C2, SFI1, GAREM1, BCAP31,
GGT1, SHC1, EPS8L2, DPP4, ABCG1, PBXIP1, PLA2G4C, ZDHHC11, TIMP1, PRKCSH, DMTF1, MED15, PDXDC1, ETS2, TGFB1, GLA, TRIO, CGA, POSTN, BAZ2A, SPSB3, PHLDA2, FRY
